CPC007 HA1E 6H-ncgc00188740-01-10.0
Homo sapiens, Enrichr library LINCS L1000 Chem Pert

Set type: genes differentially expressed after treatment with a drug or compound
Resource: https://clue.io/

Up-regulated or higher (95):
FOXC2 COPZ2 JUN TLCD3A CALM3 ASRGL1 ADAM10 DCK GAR1 ZBTB35 IGHM ASGR2 EPB41L1 ERG ACRV1 ISYNA1 ARL4A EPOR BIRC2 AP2S1 CTF1 GTF2H3 DHX9 CCDC81 AMZ2
NPM1 KIF5C ALDH3A2 ATG5 AASS ECEL1 CLDN7 NREP ENC1 ADCY2 IFNA14 ARHGAP19 TRIM13 KCNF1 CD40 ADAM28 PKP3 HSPH1 EFCAB11 ERAL1 NPM3 APOOL MELK HSP90B1 AKAP6
CYP2J2 CCDC59 EPS15 GGA2 NBR1 CRYGC SIRT3 UBE2C CST6 ARHGAP22 HNRNPA3 SLC19A4P DICER1 CACNG4 CLEC4M ELAVL2 ATP6V0E1 C11orf71 BTF3P11 MEIS3P1 ABCA4 RBM34 NKAPD1 CEP76 ZC3H7B
AMT PTK2B ZNF586 HEMK1 PTGES3 PRCP FLJ42627 NEUROG3 EPAS1 ADH5 GJB3 APC2 TAF4 ARHGAP35 PAX8 ECD DAP AKAP8L DVL1 GRN

Down-regulated or lower (52):
DNASE1L1 ALDH9A1 ALDOA COPS8 ZNF10 HLA-DRA H2BC8 FKBP4 OPLAH GET1 MPP3 KIAA0753 FAM149B1 AGPAT1 CLEC1B AP1M2 CACNA1A DNAI2 IMPDH1 ARID4A CCHCR1 GNAI3 CDC40 ASXL2 PRX
HTR5A CXXC1 KAZALD1 ENPP1 APMAP EID1 CDC14B SNTB2 LPGAT1 CYP3A43 KIF5B CSGALNACT2 EBAG9 RECK EGFR PDE4DIP CTNNA1 ELK4 TP53BP1 DRD1 ABCA5 HAVCR1 DTNA DHRS9 CMA1
TMEM230 CAPZA2
